# Genes Down-Regulated In HD Markers In Rat PC12 Cells GSE2602

Organism: Homo sapiens
Source: Enrichr library HDSigDB Human 2021
Set type: gene signatures collected for Huntington's disease research
Resource: https://www.hdinhd.org/

Genes (76):
NR3C1, ID1, DLL3, TIMELESS, HOXC8, HMGB2, NXPH4, MAPK9, HSPA1L, MSH2, MCM6, HLA-DMB, COXFA4L2, PTTG1, G0S2, TOP2A, CNTF, CASP2, RPA3, PTTG2, CDK1, CNGA4, POLR3K, NR2F2, GATA3,
H2AZ2, RCN3, PTTG3P, NFIB, C2CD4A, RACGAP1, GABRA3, A2M, WDR62, MCM7, PSAT1, BHLHE41, MAP3K8, TMEM53, KIFC1, GFY, NUP54, IDH2, PCNA, ADGRL2, CFAP97, CCNB1, SLC29A1, C2CD4B, PSMB9,
ILKAP, NAT8, DUT, POLD1, ATP6V1B2, ADD3, RPA2, CDH22, PHOX2A, AGTR2, TXNIP, FZD1, CXCL14, DNMT1, H1-0, LPL, BUB1B, GNAS, UNG, ATP2B2, SLC75A1, IMMT, NAT8B, TMPO, TTR,
CALML4

Study: GSE2602
